Gene set: CPC009 A375 6H-BRD-K01834163-10.0
Species: Homo sapiens
Database: Enrichr library LINCS L1000 Chem Pert
Set type: genes differentially expressed after treatment with a drug or compound
Resource: https://clue.io/

Up-regulated or higher (31):
AGO2, AKAP8L, ALDOB, ANKRD12, AOX1, BSPRY, C5, C6orf62, CCDC7, CD81, CLN3, DICER1, DTL, EP300, EPS15, ERAP1, HDC, HSP90B1, HSPH1, IGHM, MELK, NR0B2, NREP, PKP3, PTK2B,
PTPRC, SGF29, SMC1A, SYNGR3, XPNPEP2, ZNF586

Down-regulated or lower (11):
ACO2, MIR9-1HG, LINC01565, RETREG2, ASF1B, IKBKE, CACNB1, ASIC2, CCL18, ASAP3, ZNF862
